# PIDD1

Organism: Homo sapiens
Source: Harmonizome dataset CM4AI KOLF21J CRISPRi Gene Perturbation Atlas
Set type: gene perturbation
Association: gene-gene perturbation associations by differential expression of gene A following perturbation of gene B
Measurement: gene expression by RNA-seq

p53-induced death domain protein 1 (NCBI Entrez Gene Database, 55367)

Increased expression (251):
PRB4 REN PRPH2 LPA LRRC3 SLC25A45 PEAR1 IGSF22 CHRNB3 TEKT5 BAHCC1 SIGLECL1 GTSF1 C1QTNF1 TNFAIP6 JAML DKK1 SFTA2 PEAK3 PDE6A FAM167A MS4A4A SHE SLC46A1 CD1C
PPBP AKR1C2 MGAM2 XPNPEP2 S100A5 SIX3 PGBDF HMGCLL1 FOLR1 SLC6A18 TBATA TDRD1 BTN3A3 CLEC12A FGD2 RAX OC90 TNFSF10 FCRL5 GNAT3 C3orf22 SPINT3 GUCY2F SLC9C2 CXCL1
ASPA SSMEM1 PRL PDYN TMEM217 SLC35G5 MILR1 EDDM3A RIMBP2 MYBPC3 SPDYE4 BIRC3 CIMIP2B NSG2 SLURP2 MYOCOS ANGPTL8 H1-6 STYXL2 ROPN1B HBG2 FIMP1 PDF DNAI7 PLAAT2
RTL5 CIROZ DRC5 LITAFD MAP3K4-AS1 C17orf113 RHEX SMIM35 GLYATL1B GARIN6 CPLANE2 SLC2A5 RSPH4A TAS1R1 TARM1 CCR8 EXOC3L4 MYOC FAM186A SCRT2 MEOX1 MAGEB3 LIPJ PCDHGC5 PRG4
MS4A5 ADRB1 GRAP MYL10 SPATA25 OR51M1 C15orf62 PARVG CSAG1 SDR16C5 SYT15 SYCP1 NUTM2D UBQLN3 KRT222 ANKRD60 PTGIR KAZALD1 ADAM7 CALHM3 PSKH2 CAGE1 VWA3A OXGR1 TCEA3
MAEL DBX2 HUS1B ARL11 PDCD1 ZMYND15 CYBB SMIM22 VAX2 MR1 ZCCHC12 KLK11 ZNF596 CLUL1 ADAM18 CNR2 ETV3L EOMES SMPD3 TEX26 SLC17A6 STRC OR52N2 SAMD7 HIGD2B
FSHR SPATA9 LTB4R2 KCNV1 VSTM1 LY96 SLC4A1 DMRT1 CDH17 F13B CALM2 SPAG8 RNF39 TRPM2 TNFSF4 LOC105378220 DUOXA1 MMP12 KCNU1 PADI4 RTP4 CD226 HOXB1 CCDC83 FGF6
NR4A3 LAMP3 GCM2 LCP2 GCM1 CHAT SLITRK1 ABCD2 PIK3C2G MGAT4A ZFP69 IPMK C9orf43 CSGALNACT1 INTS5 ACTR3C SLC2A9 GABRB2 KYNU KLHL11 ZNF317 LY75 DELE1 LIG3 CRIP1
SNN IFRD1 MIXL1 CETN3 EYA1 DOK5 CKAP2L SNAPC1 DMAC2L SHLD3 TRNT1 SLC39A13 SPMIP10 NCS1 ADCY3 BCAS3 MRPL43 KBTBD3 LRCH2 TENT5C NTMT1 TTC31 CYTH2 HAUS7 PACSIN2
PKHD1L1 MFSD11 WDR54 ZNF697 CTTNBP2 MSI2 ARL8A LRRC75A SEPTIN6 CAMSAP3 DIXDC1 LDLRAD3 SPTSSB TFDP2 SRRM4 H4C4 SLITRK4 NMRAL1 B3GAT1 OXR1 ATF6B APOM E2F5 ZNF700 ARL8B
MDM2

Decreased expression (134):
TMOD1, IFIH1, DEPTOR, CACNA1G, FRMD1, OXCT2, NAALADL1, GLYCTK, PRKRA, NLRP10, SCRT1, PLA2G4B, CYP2C8, FOXP2, PRRT4, CFAP45, NELL1, AMDHD1, SULT1A2, SPNS2, SYBU, SLC37A2, SPHK1, CD6, RAMP3,
BTBD19, PPP2R5C, POMC, CASR, C1QTNF2, SLC13A5, LYL1, WNT3A, APOBEC3H, DUSP9, RASSF10, HTR1B, LGSN, GGTA1, WNT4, RAB36, ARMC12, SLA2, CAMK2B, LCN2, TERB1, TNRC6C, CROT, SLC25A11, SLC38A6,
CFAP144, RDH11, LDHD, MAP6D1, KLRB1, TFPT, NIF3L1, TESK1, TMCC2, WDR48, TENM4, PET100, H2BC8, CCDC28A, GTF2H2C, TIFA, HBEGF, SFRP4, RUMY2, LAPTM4A, SUPT20H, FOXL2NB, TAGLN3, INHA, SWI5,
RTRAF, SLC66A1, CYP2C18, RERG, SLITRK3, P2RY11, HS3ST5, CCDC159, IAPP, H2BC12, MANEAL, BCL6B, ARPC3, CPN1, CCDC88B, ZNF878, VIPAS39, UGT3A2, GFM1, FZD8, RPS25, ATP5MG, CDK2AP1, VANGL2, PCMTD1,
GTF2IRD2, KNTC1, CCDC191, ZNF710, CREBBP, PPM1A, TRAPPC6A, CIRBP, CTDP1, RNF5, GIGYF2, FKBP3, MMP25, GRM3, NHSL3, LIMS2, PRR36, EI24, VAT1L, TEFM, DNAJC21, LIPT1, ADAR, PPIE, PPP4R4,
MVB12B, MTPAP, KDM1A, WDR19, RPS15A, PDPN, RPL34, MYL6, ZBBX
